# ERK5-IN-2_HOP62

Organism: Homo sapiens
Source: Harmonizome dataset Tahoe Therapeutics Tahoe 100M Perturbation Atlas
Set type: drug perturbation
Association: gene-drug perturbation associations by differential expression of gene following drug perturbation
Measurement: gene expression by RNA-seq

ERK5-IN-2 perturbation in HOP62 cell line (Tahoe Therapeutics)

Increased expression (100):
- VIM (vimentin)
- SERPINE1 (serpin family E member 1)
- CD44 (CD44 molecule (IN blood group))
- GAPDH (glyceraldehyde-3-phosphate dehydrogenase)
- HSP90AB1 (heat shock protein 90 alpha family class B member 1)
- FN1 (fibronectin 1)
- HSP90AA1 (heat shock protein 90 alpha family class A member 1)
- MT2A (metallothionein 2A)
- PLOD2 (procollagen-lysine,2-oxoglutarate 5-dioxygenase 2)
- EEF2 (eukaryotic translation elongation factor 2)
- ENO1 (enolase 1)
- LDHA (lactate dehydrogenase A)
- TRIO (trio Rho guanine nucleotide exchange factor)
- ASPH (aspartate beta-hydroxylase)
- GBE1 (1,4-alpha-glucan branching enzyme 1)
- ANXA2 (annexin A2)
- COL6A1 (collagen type VI alpha 1 chain)
- TPT1 (tumor protein, translationally-controlled 1)
- RPS6 (ribosomal protein S6)
- AKAP12 (A-kinase anchoring protein 12)
- PGK1 (phosphoglycerate kinase 1)
- RPL12 (ribosomal protein L12)
- COL5A1 (collagen type V alpha 1 chain)
- VEGFA (vascular endothelial growth factor A)
- SEPTIN9 (septin 9)
- NDRG1 (N-myc downstream regulated 1)
- HIVEP2 (HIVEP zinc finger 2)
- RPS8 (ribosomal protein S8)
- HSP90B1 (heat shock protein 90 beta family member 1)
- PTPRM (protein tyrosine phosphatase receptor type M)
- PLEC (plectin)
- CXCL8 (C-X-C motif chemokine ligand 8)
- P4HA1 (prolyl 4-hydroxylase subunit alpha 1)
- EEF1A1 (eukaryotic translation elongation factor 1 alpha 1)
- ITGA3 (integrin subunit alpha 3)
- NAV1 (neuron navigator 1)
- UACA (uveal autoantigen with coiled-coil domains and ankyrin repeats)
- HSPA8 (heat shock protein family A (Hsp70) member 8)
- PPP1R15A (protein phosphatase 1 regulatory subunit 15A)
- RPL23 (ribosomal protein L23)
- MYH9 (myosin heavy chain 9)
- CALR (calreticulin)
- IGFBP3 (insulin like growth factor binding protein 3)
- CDCP1 (CUB domain containing protein 1)
- JARID2 (jumonji and AT-rich interaction domain containing 2)
- EEF1G (eukaryotic translation elongation factor 1 gamma)
- EIF1 (eukaryotic translation initiation factor 1)
- FTH1 (ferritin heavy chain 1)
- RPS3 (ribosomal protein S3)
- FLNA (filamin A)
- SMAD3 (SMAD family member 3)
- MAP1B (microtubule associated protein 1B)
- TAC4 (tachykinin precursor 4)
- NAV2 (neuron navigator 2)
- FAM13A (family with sequence similarity 13 member A)
- DCBLD2 (discoidin, CUB and LCCL domain containing 2)
- MAP4K4 (mitogen-activated protein kinase kinase kinase kinase 4)
- RPS12 (ribosomal protein S12)
- PKM (pyruvate kinase M1/2)
- TPM3 (tropomyosin 3)
- CAPN2 (calpain 2)
- CRIM1 (cysteine rich transmembrane BMP regulator 1)
- ITGA2 (integrin subunit alpha 2)
- LRRFIP1 (LRR binding FLII interacting protein 1)
- DST (dystonin)
- RPL31 (ribosomal protein L31)
- NPM1 (nucleophosmin 1)
- CALM1 (calmodulin 1)
- RPLP1 (ribosomal protein lateral stalk subunit P1)
- GOLGB1 (golgin B1)
- RPL37A (ribosomal protein L37a)
- LAMB3 (laminin subunit beta 3)
- APP (amyloid beta precursor protein)
- ANGPTL4 (angiopoietin like 4)
- RPS17 (ribosomal protein S17)
- TPI1 (triosephosphate isomerase 1)
- G0S2 (G0/G1 switch 2)
- KTN1 (kinectin 1)
- RPS19 (ribosomal protein S19)
- PRRC2C (proline rich coiled-coil 2C)
- PCBP2 (poly(rC) binding protein 2)
- BNIP3 (BCL2 interacting protein 3)
- SPTBN1 (spectrin beta, non-erythrocytic 1)
- ANKRD28 (ankyrin repeat domain 28)
- RPL7 (ribosomal protein L7)
- KCNMA1 (potassium calcium-activated channel subfamily M alpha 1)
- NFATC2 (nuclear factor of activated T cells 2)
- RPL11 (ribosomal protein L11)
- AGAP1 (ArfGAP with GTPase domain, ankyrin repeat and PH domain 1)
- SRRM2 (serine/arginine repetitive matrix 2)
- NFKBIA (NFKB inhibitor alpha)
- CTSB (cathepsin B)
- ENO2 (enolase 2)
- MT1E (metallothionein 1E)
- LOXL2 (lysyl oxidase like 2)
- ATP2B1 (ATPase plasma membrane Ca2+ transporting 1)
- RPLP2 (ribosomal protein lateral stalk subunit P2)
- RUNX1 (RUNX family transcription factor 1)
- FOSB (FosB proto-oncogene, AP-1 transcription factor subunit)
- PITPNC1 (phosphatidylinositol transfer protein cytoplasmic 1)

Decreased expression (100):
- CDH13 (cadherin 13)
- HSPA5 (heat shock protein family A (Hsp70) member 5)
- IGF2 (insulin like growth factor 2)
- VCL (vinculin)
- APBB2 (amyloid beta precursor protein binding family B member 2)
- FMN1 (formin 1)
- HMGA2 (high mobility group AT-hook 2)
- WSB1 (WD repeat and SOCS box containing 1)
- APOLD1 (apolipoprotein L domain containing 1)
- SBF2 (SET binding factor 2)
- MARCHF6 (membrane associated ring-CH-type finger 6)
- USP3 (ubiquitin specific peptidase 3)
- BRIP1 (BRCA1 interacting DNA helicase 1)
- OGA (O-GlcNAcase)
- RBPJ (recombination signal binding protein for immunoglobulin kappa J region)
- SLC25A36 (solute carrier family 25 member 36)
- SETD5 (SET domain containing 5)
- WDR45B (WD repeat domain 45B)
- MAML3 (mastermind like transcriptional coactivator 3)
- RRBP1 (ribosome binding protein 1)
- COL1A1 (collagen type I alpha 1 chain)
- NABP1 (nucleic acid binding protein 1)
- LCORL (ligand dependent nuclear receptor corepressor like)
- TENM2 (teneurin transmembrane protein 2)
- TMEM263 (transmembrane protein 263)
- PRELID2 (PRELI domain containing 2)
- IL1RAPL1 (interleukin 1 receptor accessory protein like 1)
- ANKUB1 (ankyrin repeat and ubiquitin domain containing 1)
- VAPA (VAMP associated protein A)
- KDM3A (lysine demethylase 3A)
- SPAG9 (sperm associated antigen 9)
- G2E3 (G2/M-phase specific E3 ubiquitin protein ligase)
- ADAMTS6 (ADAM metallopeptidase with thrombospondin type 1 motif 6)
- MIS18BP1 (MIS18 binding protein 1)
- NPEPPS (aminopeptidase puromycin sensitive)
- QKI (QKI, KH domain containing RNA binding)
- NLK (nemo like kinase)
- TSC22D2 (TSC22 domain family member 2)
- TFG (trafficking from ER to golgi regulator)
- TAS2R14 (taste 2 receptor member 14)
- VEPH1 (ventricular zone expressed PH domain containing 1)
- ZNF292 (zinc finger protein 292)
- NAMPT (nicotinamide phosphoribosyltransferase)
- TMEM158 (transmembrane protein 158)
- ADARB1 (adenosine deaminase RNA specific B1)
- PPP1R10 (protein phosphatase 1 regulatory subunit 10)
- DIAPH2 (diaphanous related formin 2)
- RBM39 (RNA binding motif protein 39)
- ELL2 (elongation factor for RNA polymerase II 2)
- COL7A1 (collagen type VII alpha 1 chain)
- KDM5B (lysine demethylase 5B)
- FOXO3 (forkhead box O3)
- GNB1 (G protein subunit beta 1)
- SNX14 (sorting nexin 14)
- CBFA2T2 (CBFA2/RUNX1 partner transcriptional co-repressor 2)
- VASP (vasodilator stimulated phosphoprotein)
- ZNF207 (zinc finger protein 207)
- FOXJ3 (forkhead box J3)
- PLS3 (plastin 3)
- TENT4A (terminal nucleotidyltransferase 4A)
- PTPN12 (protein tyrosine phosphatase non-receptor type 12)
- KIF14 (kinesin family member 14)
- CEP95 (centrosomal protein 95)
- STT3B (STT3 oligosaccharyltransferase complex catalytic subunit B)
- SH2B3 (SH2B adaptor protein 3)
- CD109 (CD109 molecule)
- MARCKS (myristoylated alanine rich protein kinase C substrate)
- SUPT3H (SPT3 homolog, SAGA and STAGA complex component)
- WDFY2 (WD repeat and FYVE domain containing 2)
- SAR1A (secretion associated Ras related GTPase 1A)
- CDC27 (cell division cycle 27)
- SLC5A3 (solute carrier family 5 member 3)
- MAP3K2 (mitogen-activated protein kinase kinase kinase 2)
- TAOK1 (TAO kinase 1)
- SMURF2 (SMAD specific E3 ubiquitin protein ligase 2)
- PDPK1 (3-phosphoinositide dependent protein kinase 1)
- ACSL4 (acyl-CoA synthetase long chain family member 4)
- TBL1XR1 (TBL1X/Y related 1)
- GLIPR1 (GLI pathogenesis related 1)
- KLF7 (KLF transcription factor 7)
- IER3 (immediate early response 3)
- FBXO11 (F-box protein 11)
- PCNX4 (pecanex 4)
- MBD5 (methyl-CpG binding domain protein 5)
- PJA2 (praja ring finger ubiquitin ligase 2)
- SCLT1 (sodium channel and clathrin linker 1)
- EIF2AK3 (eukaryotic translation initiation factor 2 alpha kinase 3)
- UBR5 (ubiquitin protein ligase E3 component n-recognin 5)
- SAMD3 (sterile alpha motif domain containing 3)
- APPBP2 (amyloid beta precursor protein binding protein 2)
- FSTL1 (follistatin like 1)
- NDUFV2 (NADH:ubiquinone oxidoreductase core subunit V2)
- KCTD9 (potassium channel tetramerization domain containing 9)
- TRPS1 (transcriptional repressor GATA binding 1)
- STRN3 (striatin 3)
- HP1BP3 (heterochromatin protein 1 binding protein 3)
- CDK14 (cyclin dependent kinase 14)
- UBE2D2 (ubiquitin conjugating enzyme E2 D2)
- ETNK1 (ethanolamine kinase 1)
- NSD2 (nuclear receptor binding SET domain protein 2)
